Organism: Homo sapiens
Source: DSigDB
Evidence: expression signature from Connectivity Map microarrays

Up in HL60 cells (1):
HMGCS1

Compound: enalapril
